Organism: Homo sapiens
Source: Enrichr library LINCS L1000 Chem Pert
Set type: genes differentially expressed after treatment with a drug or compound
Resource: https://clue.io/

Up-regulated or higher (54):
ACTL7A AHNAK ALDOB ALPK1 ANXA2P2 ARG2 ATP5F1D ATP6V1E1 BDH2 BMAL1 BNC2 CACNA1I CAPG CASP3 CD40 CD93 CDC45 CEP290 CGGBP1 COX7C DDX31 DTNA ECPAS ENDOU ERAP1
GLYR1 HACL2 HCG4B HMOX1 HNRNPH2 INPP5D KCNA10 KCNA2 LEPR LMX1B NPAT NTRK2 PNMA2 PTK2B PUS7L QTGAL RFC2 SHTN1 SIGLEC8 SIRT3 SLC19A4P SMC1A SYNGR3 TJAP1 UTP25
WASHC3 ZNF148 ZZEF1 ZZZ3

Down-regulated or lower (67):
CCDC40, ARHGAP33, SPINK2, SLC30A10, CHRD, CETN3, COCH, PAK4, ZC3H7B, PLS3, ARHGAP35, CD7, HESX1, BCLAF1, GATA2, EPRS1, SERPINB3, CYB5R4, CALM3, CDS2, HBB, PIGB, DIAPH1, TMEM50A, CPS1,
ACTB, SRC, CCL18, SNCA, SPPL2B, GULP1, ZNF91, SLC38A6, BAD, AKT1, SRGN, ZNF862, CNOT8, CYP2D6, ELOC, CDKN2D, GREM2, TRIM13, CNOT3, GHR, SQLE, SPP1, CD55, IFNA2, PLP1,
COPZ2, CDKL3, PYGL, DNAJC9, BABAM2, RAB27A, IFI44L, ADCY2, PSMG1, LSR, ABHD5, RPA1, RAE1, ACTL8, CYP1A1, MYL9, SLC25A16

Gene set: CPC013 ASC 24H-BRD-K66254772-10.0
